Organism: Homo sapiens
Source: Harmonizome dataset CMAP Signatures of Differentially Expressed Genes for Small Molecules
Set type: small molecule perturbation
Association: gene-small molecule associations by differential expression of gene following small molecule perturbation
Measurement: gene expression by microarray

Increased expression (99):
ACRV1, ACVR2B, ADARB1, AGRP, ARFIP1, ARSJ, ATAT1, ATP5MC2, ATXN2, BCL11A, BCL2L14, CA12, CCHCR1, CCPG1, CD53, CDK19, CDS1, CHAC1, CIZ1, CLTA, CNOT4, COPS7B, CPD, CRCP, CSF2,
CTH, CYP2E1, DENND3, DGKA, DNAJA4, DTNA, DXO, EID1, ERN2, FGFR1, GAS7, GPN3, GSK3A, GYG2, HERPUD1, HMOX1, HMOX2, HSPA5, INSIG1, KDM6B, LDLR, LINC00312, MAP7D3, MECP2, MED14,
MLH3, MSH3, MYL3, MYL4, NCKAP1, NFATC1, NFYA, NKX3-1, NSD1, PASK, PBX2, PCIF1, PEX13, PHEX, PIP4K2B, PLIN2, PPP2R1B, PRSS8, PSG9, PSMD11, RHAG, RPL7, RPS6KB1, SFTPB, SIRT3,
SKAP2, SLC1A4, SRD5A1, ST6GAL1, STX16, STX5, TAF1, TCP11L1, TMEM8B, TMEM97, TNFAIP1, TOMM22, TRD, UBA5, UPK1B, VIPR1, WIPI1, WWOX, WWP2, ZFTRAF1, ZKSCAN4, ZNF165, ZNF609, ZNF611

Decreased expression (98):
ANXA2P3, ASB13, C8ORF60, CTDNEP1, CTDSP1, CYP27A1, DCLRE1B, DDX31, DEAF1, DTX4, EFNB2, EIF2AK2, ENO2, ERCC2, EVA1B, EVPL, EXOSC9, EXTL2, FAM222B, FAM50B, FDXR, GBF1, GPATCH1, GPKOW, GSTT1,
HELLS, HERC1, HMG20A, ICAM3, JUNB, KIAA1549L, KIFC1, KLHL21, KRABD4, LINC00339, LIPT1, LMTK1, LRRC20, LYPD1, MACROH2A2, MAP3K6, MGA, MNX1, MPG, MPST, MRM3, MRPL12, MSRB1, NACC2, NAP1L3,
NOL6, NR1H2, NUDT11, P3H4, PCF11, PCTP, PELP1, PEMT, PFAS, PLEKHO2, PMM2, POLA1, PPDPF, PPRC1, PTCD1, PUDP, PYGB, RPL34, RUVBL2, SEMA3A, SEZ6L2, SF3B2, SLC10A1, SLC25A15, SLC25A22,
SLC31A1, SLC4A2, SLC50A1, SLC5A5, SOD3, STK25, TGS1, TINF2, TMEM187, TOE1, TSPYL1, TTI1, UBAC1, UGGT2, URGCP, VPS4A, WDR13, ZBED1, ZC3H3, ZDHHC18, ZMYM3, ZNF532, ZNF552

Set: loperamide-1949
